CRCGN013_HEPG2_24H:H21
Homo sapiens, Harmonizome dataset Carcinogenome Chemical Perturbation Carcinogenicity Signatures

pyrimethamine 10.15 um perturbation at 24 h in HEPG2 (Carcinogenome)

Set type: small molecule perturbation
Association: gene-small molecule perturbation associations by differential expression of gene following small molecule perturbation
Measurement: gene expression by L1000 assay

Increased expression (87):
- LCN2 (lipocalin 2)
- INPP4B (inositol polyphosphate-4-phosphatase type II B)
- CNPY3 (canopy FGF signaling regulator 3)
- CDPF1 (cysteine rich DPF motif domain containing 1)
- NPDC1 (neural proliferation, differentiation and control 1)
- ANO1 (anoctamin 1)
- GLRX (glutaredoxin)
- KLHL21 (kelch like family member 21)
- TIMP2 (TIMP metallopeptidase inhibitor 2)
- C2CD2 (C2 calcium dependent domain containing 2)
- PNKP (polynucleotide kinase 3'-phosphatase)
- IER3 (immediate early response 3)
- NPC1 (NPC intracellular cholesterol transporter 1)
- EVL (Enah/Vasp-like)
- S100A4 (S100 calcium binding protein A4)
- ACOT9 (acyl-CoA thioesterase 9)
- DNAJB2 (DnaJ heat shock protein family (Hsp40) member B2)
- LGALS8 (galectin 8)
- CCDC85B (coiled-coil domain containing 85B)
- LSR (lipolysis stimulated lipoprotein receptor)
- EDN1 (endothelin 1)
- MVP (major vault protein)
- KIFBP (kinesin family binding protein)
- DUSP6 (dual specificity phosphatase 6)
- INPP1 (inositol polyphosphate-1-phosphatase)
- SLC75A1 (solute carrier family 75 member 1)
- ADRB2 (adrenoceptor beta 2)
- CIAO3 (cytosolic iron-sulfur assembly component 3)
- CEBPD (CCAAT enhancer binding protein delta)
- CBR1 (carbonyl reductase 1)
- MYLK (myosin light chain kinase)
- P4HTM (prolyl 4-hydroxylase, transmembrane)
- LRP10 (LDL receptor related protein 10)
- PACSIN3 (protein kinase C and casein kinase substrate in neurons 3)
- KHDC4 (KH domain containing 4, pre-mRNA splicing factor)
- TRIB1 (tribbles pseudokinase 1)
- SQOR (sulfide quinone oxidoreductase)
- MICALL1 (MICAL like 1)
- PRR15L (proline rich 15 like)
- SAV1 (salvador family WW domain containing protein 1)
- MOK (MOK protein kinase)
- POLR1D (RNA polymerase I and III subunit D)
- MTHFD2 (methylenetetrahydrofolate dehydrogenase (NADP+ dependent) 2, methenyltetrahydrofolate cyclohydrolase)
- VAT1 (vesicle amine transport 1)
- SLC35F2 (solute carrier family 35 member F2)
- GOLT1B (golgi transport 1B)
- FBXO7 (F-box protein 7)
- LAMTOR5 (late endosomal/lysosomal adaptor, MAPK and MTOR activator 5)
- HOXC6 (homeobox C6)
- CDC45 (cell division cycle 45)
- IGFBP3 (insulin like growth factor binding protein 3)
- SSBP2 (single stranded DNA binding protein 2)
- TWF2 (twinfilin actin binding protein 2)
- PROCR (protein C receptor)
- POLH (DNA polymerase eta)
- YIPF3 (Yip1 domain family member 3)
- PRSS22 (serine protease 22)
- BPGM (bisphosphoglycerate mutase)
- HIP1R (huntingtin interacting protein 1 related)
- DDX54 (DEAD-box helicase 54)
- FXYD2 (FXYD domain containing ion transport regulator 2)
- FCHO1 (FCH and mu domain containing endocytic adaptor 1)
- BNIP3L (BCL2 interacting protein 3 like)
- TRPM4 (transient receptor potential cation channel subfamily M member 4)
- HSPA1A (heat shock protein family A (Hsp70) member 1A)
- BAMBI (BMP and activin membrane bound inhibitor)
- P4HA2 (prolyl 4-hydroxylase subunit alpha 2)
- P3H3 (prolyl 3-hydroxylase 3)
- PLA1A (phospholipase A1 member A)
- C1GALT1 (core 1 synthase, glycoprotein-N-acetylgalactosamine 3-beta-galactosyltransferase 1)
- SPAG7 (sperm associated antigen 7)
- DIPK1A (divergent protein kinase domain 1A)
- HR (HR lysine demethylase and nuclear receptor corepressor)
- SMAD3 (SMAD family member 3)
- MNAT1 (MNAT1 component of CDK activating kinase)
- TBC1D15 (TBC1 domain family member 15)
- PTCRA (pre T cell antigen receptor alpha)
- PALM2AKAP2 (PALM2 and AKAP2 fusion)
- ITGB5 (integrin subunit beta 5)
- MACF1 (microtubule actin crosslinking factor 1)
- STK32B (serine/threonine kinase 32B)
- RIOK3 (RIO kinase 3)
- SLAMF7 (SLAM family member 7)
- RALB (RAS like proto-oncogene B)
- TOMM34 (translocase of outer mitochondrial membrane 34)
- JUP (junction plakoglobin)
- MZB1 (marginal zone B and B1 cell specific protein)

Decreased expression (109):
ANKRD10 GNAS NT5DC2 PSRC1 CDC20 ISOC1 ARID5B CASP7 COG4 TCTN1 MAP4K4 AURKB GALE TRIB3 RXYLT1 FASTKD5 TRAP1 CEBPA RUVBL1 ICAM3 CPSF4 NRIP1 ABCB6 IARS2 MYBL2
NFKBIA NIT1 TCERG1 ZW10 PCK2 DHX29 CCNB2 NLRP2B LDHD ATP6V0B G3BP1 MELK ITGAE TXNDC9 FBXL12 OXA1L CCNA2 TSPAN4 PYGL ST6GALNAC2 TOP2A IDH1 PLK1 CASP3 DDIT4
IFRD2 HACD3 PECR CCNE1 PSME2 RPP38 CDKN1B GTF2E1 KDM3A MPZL2 INTS3 SLC25A13 ECH1 CCNB1 PAX6 ZDHHC6 SESN1 B4GAT1 GTF2A2 MYL9 STX4 ASF1B ASCC3 MAPK9 BAX
BIRC5 HADH UBE3C PSMG1 OSBPL11 PCSK1 HMOX1 ACP2 ZNF623 HMGCS1 RBFOX1 AIMP2 CARMIL1 ELAC2 NDFIP1 COL3A1 SRR LOC128966622 AUNIP CARD8 LSM6 POLE2 C5 PSMD6 WDR73
UCP2 LMAN2L CCDC15 ARFIP2 TMPRSS6 GAMT CEP70 MTARC1 CCT5
